Organism: Homo sapiens
Source: Enrichr library LINCS L1000 Chem Pert
Set type: genes differentially expressed after treatment with a drug or compound
Resource: https://clue.io/

Up-regulated or higher (89):
- GATA3 (GATA binding protein 3)
- CBX3 (chromobox 3)
- EIF2B3 (eukaryotic translation initiation factor 2B subunit gamma)
- ZNHIT6 (zinc finger HIT-type containing 6)
- COPZ2 (coat protein complex I subunit zeta 2)
- CAPN10 (calpain 10)
- HTATSF1 (HIV-1 Tat specific factor 1)
- FOSL1 (FOS like 1, AP-1 transcription factor subunit)
- CACNG5 (calcium voltage-gated channel auxiliary subunit gamma 5)
- VAT1 (vesicle amine transport 1)
- EPB41L2 (erythrocyte membrane protein band 4.1 like 2)
- CDC40 (cell division cycle 40)
- PRKX (protein kinase cAMP-dependent X-linked catalytic subunit)
- HLA-DRA (major histocompatibility complex, class II, DR alpha)
- ANGPTL2 (angiopoietin like 2)
- FGA (fibrinogen alpha chain)
- COL1A1 (collagen type I alpha 1 chain)
- NOP14-AS1 (NOP14 antisense RNA 1)
- PRKAR1B (protein kinase cAMP-dependent type I regulatory subunit beta)
- ACTG1 (actin gamma 1)
- BTN3A2 (butyrophilin subfamily 3 member A2)
- GABRB3 (gamma-aminobutyric acid type A receptor subunit beta3)
- PRKAR1A (protein kinase cAMP-dependent type I regulatory subunit alpha)
- CAST (calpastatin)
- HDGFL3 (HDGF like 3)
- ZNHIT3 (zinc finger HIT-type containing 3)
- ZNF79 (zinc finger protein 79)
- DECR1 (2,4-dienoyl-CoA reductase 1)
- ITGB5 (integrin subunit beta 5)
- MAN2B1 (mannosidase alpha class 2B member 1)
- DNTTIP2 (deoxynucleotidyltransferase terminal interacting protein 2)
- SNRPD3 (small nuclear ribonucleoprotein D3 polypeptide)
- SLC5A6 (solute carrier family 5 member 6)
- CFLAR (CASP8 and FADD like apoptosis regulator)
- SH3BP5 (SH3 domain binding protein 5)
- ZNF783 (zinc finger protein 783)
- HEBP1 (heme binding protein 1)
- ZWINT (ZW10 interacting kinetochore protein)
- ATP11A (ATPase phospholipid transporting 11A)
- APBB2 (amyloid beta precursor protein binding family B member 2)
- GAR1 (GAR1 ribonucleoprotein)
- ZXDC (ZXD family zinc finger C)
- WDR26 (WD repeat domain 26)
- CHD8 (chromodomain helicase DNA binding protein 8)
- RAC2 (Rac family small GTPase 2)
- ZXDB (zinc finger X-linked duplicated B)
- CCL5 (C-C motif chemokine ligand 5)
- ATP2B1 (ATPase plasma membrane Ca2+ transporting 1)
- CCL18 (C-C motif chemokine ligand 18)
- CCR9 (C-C motif chemokine receptor 9)
- C1QB (complement C1q B chain)
- MIR9-1HG (MIR9-1 host gene)
- HCG4 (HLA complex group 4)
- LEPR (leptin receptor)
- CDC14B (cell division cycle 14B)
- DTNB (dystrobrevin beta)
- ANXA11 (annexin A11)
- IDH2 (isocitrate dehydrogenase (NADP(+)) 2)
- ASIC2 (acid sensing ion channel subunit 2)
- CIB2 (calcium and integrin binding family member 2)
- ZSCAN2 (zinc finger and SCAN domain containing 2)
- EHMT1 (euchromatic histone lysine methyltransferase 1)
- ZNHIT2 (zinc finger HIT-type containing 2)
- ENPP1 (ectonucleotide pyrophosphatase/phosphodiesterase 1)
- HLTF (helicase like transcription factor)
- C2 (complement C2)
- DRAM1 (DNA damage regulated autophagy modulator 1)
- PGRMC1 (progesterone receptor membrane component 1)
- EPHX2 (epoxide hydrolase 2)
- HAS1 (hyaluronan synthase 1)
- ESR1 (estrogen receptor 1)
- ZWILCH (zwilch kinetochore protein)
- PODNL1 (podocan like 1)
- DKK3 (dickkopf Wnt signaling pathway inhibitor 3)
- HLF (HLF transcription factor, PAR bZIP family member)
- PSRC1 (proline and serine rich coiled-coil 1)
- APMAP (adipocyte plasma membrane associated protein)
- JPT2 (Jupiter microtubule associated homolog 2)
- CTTN (cortactin)
- KBTBD11 (kelch repeat and BTB domain containing 11)
- CEP85 (centrosomal protein 85)
- KIF5C (kinesin family member 5C)
- BLVRB (biliverdin reductase B)
- IER3 (immediate early response 3)
- ARHGAP11A (Rho GTPase activating protein 11A)
- SPAG7 (sperm associated antigen 7)
- URI1 (URI1 prefoldin like chaperone)
- SLC35F2 (solute carrier family 35 member F2)
- DNAI2 (dynein axonemal intermediate chain 2)

Down-regulated or lower (55):
ABCE1 ABHD5 ABR ADA ANXA2P2 BIN3 BRD3OS BTF3 CASP1 CCKAR CCNC CLDN11 COL6A1 CRBN CREB1 DHDDS DPT EPS15 EZR FAT1 FZD9 GINS3 GNG5 GREM1 HNRNPD
ICAM3 IFT81 IGFALS INHBE ITFG1 KAT7 KDM5B KHDRBS3 KLK13 KNL1 LHX1 MPZL1 MVB12B NAP1L1 NFKBIB NPEPL1 NUP214 PAGR1 PKLR PRPF18 PRR5 PRY RAB11B REEP4 SLC27A3
SNHG20 TAPBPL TRAPPC6A ZNF821 ZNF83

Gene set: CPC015 HEPG2 6H-podofilox-10.0
